Gene set: CMTM7
Species: Homo sapiens
Database: Harmonizome dataset LINCS L1000 CMAP CRISPR Knockout Consensus Signatures
Description: CKLF-like MARVEL transmembrane domain containing 7. This gene belongs to the chemokine-like factor gene superfamily, a novel family that is similar to the chemokine and transmembrane 4 superfamilies. This gene is one of several chemokine-like factor genes located in a cluster on chromosome 3. The protein encoded by this gene is highly expressed in leukocytes, but its exact function is unknown. Alternatively spliced transcript variants encoding different isoforms have been identified. [provided by RefSeq, Jul 2008] (NCBI Entrez Gene Database, 112616)
Link: https://ncbi.nlm.nih.gov/gene/112616
Set type: gene perturbation
Association: gene-gene associations by differential expression of gene A following perturbation of gene B
Measurement: gene expression by L1000 assay

Increased expression (250):
CXCL14, SSBP2, LSM5, SRGN, IFI6, JCHAIN, OSBPL8, PCK1, IGFBP2, ARHGAP29, MT1E, RPA3, PLAT, ADIRF, IFI27, DAXX, TSNAX, COMMD8, DLK1, BPHL, DEGS1, TMT1A, FRZB, CAPZA2, DCXR,
UGCG, NUTF2, RNF167, ATP6V1D, ENPP4, CTSG, CXCL12, HNRNPL, PRKACB, PRKAR2B, STK10, TMEM106B, TAC1, GNG12, PHTF2, MDK, LRRC17, EAPP, S100P, NMU, ISG15, FERMT2, THBS1, MT1X, OLFM4,
HBB, PLEKHF2, TMEM100, SEC23A, PAK1IP1, ADAM9, DEFA4, MAD2L1, BANK1, AIMP1, CASP2, HERC5, HMGCR, POLE2, ARL3, C1D, NPY, RLIG1, FABP5, VRK1, DCK, LXN, RPL26L1, TXNDC9, TCEAL9,
CDCA4, TEX30, SAR1B, HSDL2, TMX1, SLC3A1, HADHA, GPM6B, WASHC4, ELOVL6, ALCAM, VCAM1, IDI1, FGF13, HMGB2, CNN3, COPS4, TOX3, KAT2B, ARG1, NAT1, CYP1B1, TFPI, RNASE1, DMBT1,
HSPB1, PDP1, MT1F, TBPL1, KLRB1, DEFB1, C1orf54, LCN2, ECI2, LIPT1, PLSCR4, COX7B, FABP1, C7, MLF1, ZBTB18, RCN2, LSM6, EAF2, ITGB3BP, BCHE, RASGRP2, PPP1R2, MYO1C, NR2F2,
ALDH1A3, ADI1, PBLD, SKIC8, ACTR6, NELL1, TMED7, ZCCHC10, ANPEP, CRELD2, PDE1A, BRCA1, NDUFS4, CRYM, SNRPG, FKBP3, CEL, BMI1, RCAN1, GPR137B, BMP4, TUBB2A, ERLIN2, HAT1, CDC20,
MED7, FBXO3, RGS4, CHRDL1, ATF1, GNG10, NDUFB5, DYNLT1, IFIT5, CCL20, TSPAN12, CENPU, CDKN1B, IFIT1, PENK, PITX3, PRDX2, KRT10, ZFP36L1, TM7SF2, ACSM3, LYRM4, RDH11, NIPSNAP2, EEF1E1,
GYG1, PDCD10, CD69, ID4, RBX1, SEPTIN7, CBX3, TMEM14B, EGR3, DDX60, SLC26A2, GNG11, PDIA3, GUCY1B1, MT1G, NDUFA5, CST7, PSME1, KRR1, GTF2H5, ICAM2, SMS, SCAND1, STK17A, NUPR1,
CMC2, MGAM, ZNF329, LGALS3, GBA3, SKP1, SAP30, OSTM1, MT1H, TRAPPC3, DNMT3B, ORC4, PIR, FBXL5, HOXB2, SLC4A4, SNAP29, TBC1D9, CCNE2, NR2F1, CCNA1, CRIP2, NT5E, GMNN, DCP2,
RAD23B, PLAAT4, MATN2, DNASE1L3, IFT25, AMD1, PAPSS2, ERI2, TRAPPC2L, SELENOF, GNG7, SLC44A4, NSG1, PPP2R3C, ARID4A, MMRN1, PRKAR1A, TMEM106C, RWDD1, PDLIM3, LEPR, TFF3, CD96, MT1HL1, MICU2

Decreased expression (249):
KRT7, KYNU, FN1, OXA1L, CADM1, TM4SF1, ADO, TNS3, MAP7, LAMB3, GNAS, TGM2, INHBA, XPO7, CEBPB, TGFBI, SIK1, TNFAIP2, PON3, CHI3L1, KRT17, RRS1, CEMIP, ZFP36L2, ABCC3,
SERPINB5, CARMIL1, IRAK1, CX3CR1, HMOX1, HSPA6, FXYD5, GPX2, PERP, KCNN4, SEMA3C, SIRPA, DAPK1, IRS2, SLCO4A1, EGR2, NRCAM, DSP, CXCL5, PLCB4, LAMC2, POSTN, EPHA2, TRIB3, ELL2,
RRAGA, NCOR2, BHLHE41, MXRA5, CDA, AKR1C2, SFRP4, IL32, CLTB, EIF4H, TRIM29, PLXNA1, COL9A2, FERMT1, MICAL2, DNAJB2, SNRNP70, PLCXD1, CACNA1D, SNHG14, ETHE1, CXCL10, SH3BP4, TFF2, PLXND1,
PKD1P1, POGK, EPS8L2, C3, PPFIBP2, RGCC, MAGEA3, EMP1, HSPA1A, MYC, CTSE, TNIP1, SEC14L1, SLC20A1, S100A8, MAN2A1, SPINT2, MLLT3, CTPS1, CTSZ, TNFAIP3, TENT5A, KRT14, ABLIM1, CUL1,
NPC1, CDK5RAP3, STC1, LRP12, YBX3, DHRS2, FMOD, ARID1A, PAN2, APLP2, SLC39A14, EIF6, LTBP2, HACD1, SLC7A11, SPRED2, CHAC1, ANOS1, GAS6, PLPP2, AKR1B10, SLC2A3, IRF4, CCR2, SLC7A7,
NPIPA1, LBH, KRT6A, ELN, SLC2A1, CDKN1A, MAST4, PSCA, ITPKB, ITPKC, NCF2, HLA-DQA1, RELB, VCP, NDUFS2, ST14, INSR, PABPC4, COL15A1, GLUL, JAK1, SYNJ2, CD1E, F3, ST18,
PGGHG, POLR3E, ID1, GAB2, NFKBIA, ERMP1, GABRP, SETD5, CD1B, CYB5R2, KDM7A, SLC23A2, ADAM28, DOCK9, FBP1, FABP7, STEAP3, SPATA20, ABCC1, ALDH1A1, AOPEP, TNFRSF21, GRK5, COL7A1, SETBP1,
EEIG1, INHBB, MOXD1, PSME4, PBX3, KIF13B, FOXG1, UBR4, ALAS1, FLNB, PIM1, ALDH3B1, PMEPA1, AACS, MUC5B, PRPF8, ZBED2, MLXIP, MYO1E, CYP24A1, CD55, MYRF, DYNLL1, PSMB5, TBC1D1,
IL1R2, TNFRSF10B, RASGRP3, STX4, CNOT4, SYNE3, FA2H, NCOR1, CES1, FNDC3B, AGR2, RBMS1, HSPH1, FSTL3, KRT81, AP3D1, S100A2, MVP, WNK1, PFKP, SRSF1, FGD6, OBSL1, COPA, CDC34,
EIF5, TP63, TFAP2C, RABEP2, CTSB, DDX21, SOX11, MACF1, PIP, TADA2A, IER5, ARL14, CYP27B1, KLF6, NXF1, ZFAND5, RSRC2, DNAJA1, PDHA1, RPS6KA3, ADIPOR2, COLGALT2, GABRA5, TIMP3
